# Sildenafil-300 mg/kg in Saline-Rat-Liver-3d

Organism: Rattus norvegicus
Source: Enrichr library DrugMatrix
Set type: genes differentially expressed in rat or human cells and tissues after a compound
Resource: https://ntp.niehs.nih.gov/drugmatrix/

Up-regulated or higher (298):
Abcb11, Acaa1b, Acaa2, Acsl4, Acyp1, Akap4, Akr1a1, Akr7a3, Alad, Alb, Aox1, Apoa1, Apoa5, Apoe, ARD1, Arfgap1, Arl1, Asic3, Tat, Atp5f1d, Atp5mc3, Atp5pb, Atp5po, Baat, Bckdhb,
Bola1, Brd2, Bsg, Btf3, C5h1orf210, C9, Cavin3, Ccdc80, Ccs, Cd302, Cdc42, Ces1c, Ces1e, Cideb, Cmbl, Cmpk1, Comt, Comtd1, Copb2, Cops4, Cops9, Cox18, Cox7a2l, Cp, Cpt1a,
Creg1, Creld2, Csde1, Cuta, Cyb5a, Cyb5b, Cyp2e1, Cyp51, Cyp7a1, Dctpp1, Ddx1, Decr1, Depp1, Desi2, Dhrs1, Dnajc3, Uox, Dpys, Dusp11, Ebp, Eef2k, Egfr, Eif2s1, Eif3g, Eif4g2,
Eif5, Enpp2, Ephx1, Erp29, Exosc4, F5, Fabp7, Fads1, Fam111a, Fam162a, Fam32a, Fdft1, Fh, Fkbp11, Fmo1, Gadd45gip1, Gc, Gda, Gdi2, Gemin6, Glyatl2, Gnb1, Grpel1, Gsr, Gsta2,
Gstm1, Gsta3, Gstt3, Haao, Hacl1, Hadhb, Hbs1l, Herpud1, Hhex, Hikeshi, Hmgcr, Hmgn1, Hprt1, HSD3B, Hsd3b7, Hspa13, Hspe1, Iah1, Idi1, Immt, Inpp5f, Isca2, Isg20l1, Isyna1, Klkb1, Lage3,
Lamtor1, Lamtor4, Lcat, Lias, Lig1, LOC302085, Lrp11, Lrpprc, Manf, Mbl1, Mcee, Mgmt, Mgst1, Mien1, Mif, Mpc1, Mpst, Mrpl16, Mrpl17, Mrpl28, Mrps12, Mrps16, Mrps23, Mrps24, Mrps27,
Mrps35, Msmo1, Msrb1, Mtch2, Mvd, Mvk, Ndufa10l1, Ndufa5, Ndufb8, Ndufs7, Nedd8, Nipsnap1, Nit2, Nme2, Npc2, Nr0b2, Nr1h3, Nsdhl, Nudt16l1, Nupr1, Orm1, Pbld1, Pck1, Pdia4, Pebp1,
Pemt, Pfdn5, Pgam1, Pmm2, Pmvk, Pnpt1, Polr2i, Pon1, Ppa1, Ppp1ca, Ppp1cc, Ppp2r1b, Prdx1, Prdx4, Proc, Prodh2, Prpsap2, Psma1, Psma4, Psma5, Psma6, Psmb3, Psmb7, Psmc1, Psmc2,
Psmc4, Psmd13, Psmd2, Psmd3, Psmd6, Psme1, Ptpn6, Rdh11, Rdh7, Rexo2, RGD1563521, RGD1564906, RGD1565157, Rmp24, Rpl10a, Rpl12, Rpl23, Rpp14, Rps10, Rps11, Rps15, Rps17, Rps19, Rps20, Samm50,
Sar1b, Sc5d, Sccpdh, Sdf2l1, Sdhb, Sec11a, Sec22b, Serf2, Serpina10, Serpind1, Sft2d1, Slc17a5, Slc22a18, Slc22a7, Slc31a2, Slc66a2, Smim14, Snrnp25, Snrpel1, Sod1, Spcs3, Srsf5, Ssr2, Stap2, Stat2,
Stbd1, Suclg1, Taldo1, Tars1, Tbca, Tcea3, Tcp1, Timm21, Timm23, Tmbim6, Tmem14c, Tmem176a, Tmem205, Tmem223, Tmem50a, Tmem97, Tmub1, Tnf, Tns1, Tob2, Tor1a, Tprg1l, Trappc1, Trappc5, Trappc6a,
Tsku, Tst, Ttc1, Tuba1b, Txn1, Ubl4a, Ugdh, UGT1A6, Ugt2b15, Uqcc2, Uqcrc2, Urah, Use1, Uso1, Usp5, Vdac3, Vps29, Vps4a, Wbp1l, Wdr83os, Wfdc2, Zfx

Down-regulated or lower (302):
Sypl1, Mdh2, Tmed9, Smap2, Fetub, Timm8a1, Gbe1, Nptxr, Zc3h15-ps3, Ghdc, Khk, Ftcd, Rps6, Rpl29, Ctsc, Hmga2, Akr1d1, C1qa, Dab2ip, Atp5f1a, Rbm39, Osgin1, Plbd2, Ccl6, Trappc13,
Ssx2ip, Retsat, Pklr, Bcap31, Ece1, Kdelr2, Sfr1, Ang, Asgr1, Lrpap1, Tmem53, Tollip, Tgoln2, Lhpp, Banf1, Pgrmc1, Rpl6, Slc25a10, Ldhal1, Nubp1, Hnrnpm, Avpr1a, Apoc1, Slc39a8, Pyroxd2,
Anapc5, Notch2, Serpina3n, Fabp1, Fermt2, Srd5a1, Ahcy, Vkorc1, Ndufb11, Aldh6a1, Pi4ka, Ugp2, Cept1, Tsc22d1, Cyp2c22, Kank1, Rbp1, Ldha, Rab5if, Clp1, Psmd4, Os9, Enpp3, Itih4, Cbs,
Oaf, Hibadh, Etfb, C2, Dhtkd1, Tmem135, Reep6, Calm2, Pxmp2, Lypla1, Slc40a1, Auh, RGD1561181, C4bpb, Cdc50a, Upb1, Acat1, Hrg, Shfl, Tmem150a, Cyp2c11, Glod5, Amfr, Rpl39, Mrps7,
Aadac, Sult1e1, Paxx, Chst10, Pcbp1, Rcl1, Sparc, Itih3, Mogs, Vegfa, Selenop, Lamp2, Cxcl12, Mgat4b, Vps51, Dgat2, LOC120101643, Fahd2a, Gckr, Tpt1, Selenof, Dapk1, Cyp1a2, Sumo3, C18h18orf32,
Rarres2, Cyp3a18, Slc37a4, Popdc2, Tm9sf2, Icam1, Mal2, Pitpnb, Mrps5, Hal, Nlgn2, Esd, Lipc, Prelid1, Havcr1, Kcna2, Rcbtb2, As3mt, Cdo1, Sult2a1, Zfp36l1, Rbm8a, Clybl, Nnt, Rida,
Gls2, Enpep, Ctdsp1, Perp, Bkgd, Ibsp, Slc10a1, G0s2, Amacr, Glul, Atp5mf, Plpbp, Atp6ap2, Fbp1, Stard10, Cul3, Hsbp1, Sert1, Ctsf, Gcgr, Sephs2, C13h1orf115, Inhbe, Cyp2c6, Scp2,
Rps3a, Gk, Otc, Spp2, Mtarc1, Uqcrh, Cd74, Pecr, Terf2ip, SULT1C1, Nit1, Ca3, Cs, Ankrd13c, Pnp, Tsen34, Acox1, Cdh1, Son, Gucy1b2, Hp, Mag, Ndufa3, Cisd1, Ppp2cb,
Id2, Rbis, Rnf130, Ccnl1, Echs1, Cyp2a2, Serping1, Gnmt, Echdc2, Clta, Aif1, Tacr1, Pmpca, Selenbp1, Rpl10, Cpb2, Gusb, Dusp2, Pon2, Adh1c, Aldh3a2, Ndufb5, Ddc, Agpat2, Fbxw5,
Plbd1, Ubl3, Hspa8, Prodh1, RGD1565889, Ltap1, Snx3, Rere, Dusp3, Clpx, Akr1c14, Stac3, Ethe1, Bri3, Tram1, Grhpr, Apcs, Fth1, Rnase4, Furin, Slco2b1, Maob, Vtn, Sult1a1, Chpt1,
Sdcbp, Adss2, Pah, Adora3, Acsl1, C3, Gabarap, Slc25a3, Dio1, Fmo3, Hnrnpk, Acox2, Cpn1, Agxt2, Rps8, Pgap6, Aadat, Emc3, Pigr, Pabir1, Cox7b, Chtopl1, Wdr36, LOC120102456, Hao2,
Cyp4f6, Fasn, Smad5, Insig2, Atp5f1c, Man1a1, Kmo, Nrep, Gjb1, A2m, Zfand6, Abhd18, Lrp1, Cox5a, Tomm22, Ppp1r3c, Acadl, G6pc1, Imp3, Atg12, C1qc, Clcc1, Adtrp, Apoa2, Pts,
Dpyd, Atp5mc2
